Set: Barrett's esophagus DOID-9206 human GSE1420 sample 643
Species: Homo sapiens
Database: Enrichr library Disease Perturbations from GEO
Study: GSE1420
Set type: genes differentially expressed in disease samples or models against controls
Resource: http://www.ncbi.nlm.nih.gov/geo/

Up-regulated or higher (314):
IER3, SPRR1B, LAPTM4B, PPIB, FTL, KRT18, ATP1B1, NNMT, PLA2G10, PARK7, COL3A1, FCGBP, S100P, AGR2, SEC61B, CA2, LITAF, IGKV4-1, FOSB, PLAC8, CD63, CEACAM6, CLDN18, SERPINB5, DDIT4,
ANXA10, RPN2, HSP90AA1, INAVA, HMGB1, TGFBI, NACA4P, SERPINA1, AKR1C2, LIMA1, OAS1, LCN2, HLA-A, MMP3, RPS20, TMSB10, S100A8, ANXA2, ACKR1, KLF2, LGALS3, FABP1, CDH1, LYZ, IGFBP4,
VOPP1, VILL, HLA-B, EFNB2, IGLV1-44, CALML4, SULT1A1, RHOC, FABP5, NFKBIA, CAP1, S100A2, PFN1, TUBA4A, TM4SF1, CTSH, MISP, CYBA, COL15A1, F3, SEPTIN9, COL1A2, HSD17B2, AOC1, B2M,
ANXA1, TM9SF2, UBA1, LDHA, TNFRSF21, ACTN4, SLC67A1, IGLC7, RPL34, KRT19, GALNT7, F2RL1, PRR15L, AKR1C3, SEC61A1, FSTL1, CXCL8, TFF2, DMBT1, LRRC59, HYOU1, BLOC1S5, TMSB4X, FLNB, TFF1,
MX2, SLC44A4, MARCKSL1, TUBA1C, ARF4, BST2, IGL, PLS1, TSPAN13, KRT10, PTTG1IP, HMGCS2, FHL2, MORF4L2, CXCL1, IFI27, CDH3, CTSA, DDAH1, LGALS4, TPT1, IGKV1-5, PLA2G2A, SPINK4, KLK7,
EEF1A1P9, TIMP1, NQO1, CALM2, ACTR3, HNRNPAB, HLA-F, DSG2, GPA33, RPL23A, CTSE, FUCA1, ANXA5, REG1A, EIF4G2, COL4A2, GOLM1, OLFM4, MUC13, HLA-J, ANXA2P2, KLK10, TENT5A, CDH17, TFF3,
RGS2, PSME2, TMC5, SELENOP, CYAT1, LAMB3, ATP6V0B, IFITM2, LASP1, IL1B, NDUFC2, KRT16, EIF4H, ATP1B3, TRIB1, MMP1, FERMT1, RPS27L, PGC, ISG15, HLA-C, KRT6A, KRT20, MLPH, ODC1,
KRT13, GCNT3, IFI30, ID1, CD74, XBP1, DDX5, IRF7, MUC5AC, TSPAN3, MUC1, SI, S100A6, MYD88, SDCBP, SGK1, UBD, IER2, DHRS9, GPX2, RPS13, ANXA4, JTB, HLA-DRB1, SERPINB4,
CSTA, PDIA3, IFI6, COL4A1, LGALS3BP, IGHG1, HLA-DRA, TMEM176B, HERPUD1, BACE2, AKR1C1, CLDN7, SPRR3, RPL6, ACTB, CNDP2, FAT1, KDELR2, GALNT6, PTMAP5, FA2H, TCN1, PPIA, POMP, PDLIM1,
MSN, MMP2, FOS, FXYD3, H3P6, S100A9, TM4SF4, CD24, SEL1L3, HLA-G, CDKN1A, TSC22D1, ITGA6, PLVAP, PLAT, S100A7, BCL10, IGKV1OR2-108, IFITM1, REG3A, HLA-DRB5, ANPEP, HSD17B11, EPCAM, MLIP,
SLC39A14, LGALS1, APOBEC3A, MEP1A, KRT6B, NARS1, CARS1, HSPA5, GKN1, PABPC3, CEBPB, ACTG1, IGLL3P, MUC2, TSPAN8, ADAR, SPINK1, ARPC1B, A2M, DEFB4A, KRT8, CLIC1, SAT1, GPRC5A, TSPAN1,
MX1, CD55, TAGLN2, SERPINB6, KRT17, CYCS, ACY1, CFL1, IGK, CEACAM5, GREM1, PECAM1, ASS1, RBM47, NUCLEOLIN, PI3, IFITM3, PROM1, IRF6, SFN, CMTM6, KRT14, MIR21, PRR13, HIF1A,
PTPRK, DUOX2, OASL, HNRNPA2B1, TUBA1B, TMED9, LIPF, ATP1A1, AKR1B10, LOC652493, IGKC, DUSP1, TM9SF3, KRT4

Down-regulated or lower (286):
ABLIM1, ACTA1, ACTA2, ACTG2, ADH7, ADIPOR1, ADIRF, AHNAK2, ALDH3A1, ALDH3A2, ALDH3B2, ALDH9A1, ALDOA, ALOX12, ANXA8, AOC3, AQP1, ARF6, ARPC2, ATP5F1A, ATP5PD, ATP5PF, ATP6AP1, ATP6V1F, ATRAID,
BEX3, BLVRA, BLVRB, BTF3, CALML3, CAPNS1, CARHSP1, CBR3, CD9, CD99, CFD, CIRBP, CKB, CLCA4, CLIC3, CLTB, CNN1, COA3, COX6B1, COX7A1, COX7C, COX8A, COXFA4L2, CRABP2, CRCT1,
CRISP3, CRNN, CRYAB, CRYBG1, CSRP1, CST3, DAAM2, DBI, DCTN3, DCXR, DES, DHRS1, DNAJB1, DSTN, DYNLL1, DYNLRB1, ECM1, EEF1B2, EHD3, EIF3K, EIF3L, EIF4A2, EMP1, ENDOU, EPHX1,
EPHX3, EPS8L1, EPS8L2, ESPL1, EVPL, FAM162A, FAU, FHL1, FLG, FLNA, FN1, GAPDH, GIPC1, GNAS, GPD1L, GPI, GPNMB, GPX3, GRN, GSN, GSTA4, GYG1, HADHB, HCAR3, HEBP2,
HILPDA, HOPX, HSD17B10, HSPA1A, HSPA1B, HSPA2, HSPB1, HSPB8, IL1RN, ILK, IMPA2, IVL, KCMF1, KCNMB1, KLK11, KLK12, KLK13, KLK8, KRT1, KRT15, LAPTM4A, LGALS7B, LMOD1, LPP, LRP10,
LTA4H, LY6D, LY6G6C, MAB21L4, MAFB, MAL, MALL, MAOB, MFSD1, MGLL, MGST2, MIF, MKNK2, MMADHC, MT1X, MT2A, MXI1, MXRA7, MYH11, MYL9, MYLK, MZT2A, NACA, NAGK, NDUFA13,
NDUFB11, NDUFB4, NFE2L2, NHP2, NIBAN1, NME1-NME2, NOP53, NT5DC2, OAT, P4HB, PALLD, PCBP1, PCP4, PDK4, PDLIM2, PEBP1, PERP, PFDN5, PGAM1, PGD, PGK1, PGM1, PHB2, PIM1, PITX1,
PKP1, PKP3, PLP2, POLR2I, POLR2J2, PPDPF, PPL, PRDX1, PRDX6, PSCA, PSMD8, QARS, RAB11A, RAB25, RAB5IF, RACK1, RBX1, RHCG, RHOD, RIPK4, RLIM, RNH1, RPL10A, RPL12, RPL13,
RPL13A, RPL13AP6, RPL15, RPL17, RPL18, RPL18AP3, RPL22, RPL29, RPL30, RPL31, RPL35, RPL36, RPL36A, RPL37, RPL4, RPL7A, RPL9, RPLP0P6, RPLP2, RPS11, RPS14P3, RPS15A, RPS2, RPS25, RPS27A,
RPS29, RPS4Y1, RPS5, RPS6, RPS8, RPS9, RTL8C, S100A11, SASH1, SCEL, SEC31B, SH3GL1, SKP1, SLC25A3, SLC25A6, SLURP1, SMTN, SNX3, SPARCL1, SPINK5, SPRR1A, SPRR2B, SYNM, TAGLN, TALDO1,
TECR, TGFB1I1, TGM1, TGM3, TIMM8B, TMED3, TMEM147, TMPRSS11E, TOMM7, TP53I3, TPBG, TPD52L1, TPM1, TPM2, TRIM16, TRIM29, TRMT112, TSPO, TUBA1A, TUBB6, TXN, TXNIP, UBA52, UBC, UBE2E1,
UBE2G1, UGT1A4, UPK1A, UQCR10, UQCRQ, VAT1, VDAC2, WASF2, WDR26, ZFAND5, ZNF185
